Organism: Homo sapiens
Source: Enrichr library LINCS L1000 Chem Pert Consensus Sigs
Set type: genes differentially expressed after treatment with a drug or compound
Resource: https://maayanlab.cloud/sigcom-lincs/#/Download

Up-regulated or higher (249):
TBC1D16, FRMD4B, SLC35G2, NFATC3, FASN, GIMAP4, PLTP, CXCL1, SPOCK2, GJA1, CRYAB, AGR2, ICA1, MKNK1, ENG, TWIST1, LHFPL6, GALNT7, RPS6KA5, DHCR24, NRP2, SPRY2, CHI3L1, RPS6KA2, KLHL21,
MAN1C1, NUP85, FABP7, ITGAE, CLU, C1R, F3, ABLIM1, FCGBP, IRS2, TRIB2, PARVB, RPS4Y1, DDR2, KCNS3, CHRDL1, MAP1B, RHOBTB3, JAM3, PCSK6, COL9A3, ATP9A, PGC, VSIG4, OLFML2A,
KRT17, HMGN2, FCGR3B, MCAM, LYN, ADIRF, CXCL13, CDK4, AGAP1, PGBD5, FMOD, GAL, METTL1, MTUS1, KDM5D, PLAAT4, COL6A3, A2M, VWF, FBXO2, LPAR6, LPL, SUSD4, SCARB2, MSMB,
TSC22D1, RARRES1, NAMPT, GSTM3, GPX3, DEPP1, CSF1, S100P, BEX1, MGAT4A, CD320, ACP2, LAMA4, SLC1A3, CHN1, MAP7, KRT19, SLC12A7, DYNC1I1, BTBD3, CA9, PSMB3, HSPG2, GABRP, NELL2,
DIXDC1, SPARCL1, PEG3, COL1A2, CDC42EP4, RPA3, ID1, CYBRD1, PER3, NEFH, LGALS3BP, TREM2, IL1R2, PROM1, AUTS2, ST6GALNAC5, PMP22, RGCC, PCOLCE, RGL1, GPC3, FABP5, NTRK2, CD3D, REEP1,
PGAP3, RET, PECR, CHI3L2, CFB, BHLHE41, MMP13, LIMCH1, RBP1, ARHGEF12, CASD1, GIMAP5, PTN, GPM6B, EMID1, MXRA7, IGFBP4, ITM2A, SPRY1, ADGRG2, PTPRN2, SRSF7, EFNB2, CLEC2B, EIF1AY,
PDK3, GLUL, SOD3, TM4SF1, NKX3-1, TCTN2, ENPP1, PMEPA1, FOXC1, PIP, IGFBP6, CHST1, CTNND1, SOX9, SNX7, FAM107A, CKLF, MANSC1, KRT5, NNT, TYROBP, DLK1, P2RX4, EPHX1, STK26,
HEY1, TNFSF10, KRT23, PLXND1, PTGDS, P2RX5, MDK, GLCE, SLPI, FXYD3, SCARA3, CPE, CADPS2, ACP6, CYTL1, TLR4, MAP3K5, KRT14, LPAR1, KAZN, NXN, ACACB, PARP2, CYP26B1, RNASE1,
S100A8, NRCAM, JAG1, FKBP1B, MREG, AZGP1, SYBU, B4GALT5, KCNJ2, C3AR1, CD34, BTNL8, CDKN2C, STEAP3, MGP, NR2F2, KLF9, ZNF652, LIPE, TPSAB1, ALOX5AP, ATP1A1, PGGHG, MCM7, SV2A,
GPRC5B, LAPTM5, EPHA3, TMT1A, LIMA1, VWA1, BAG1, CDK6, CITED1, TPSB2, EMP1, CD14, C1QA, AK1, FCGRT, SLC16A1, ABCC3, PDLIM4, LTF, FRZB, PDZK1IP1, CYB561, THBS4, SERPINF1

Down-regulated or lower (247):
ATP6V1D, PPP1R16B, SLC37A4, PPP1R3C, SNAP23, OSBPL8, GPR88, ALCAM, RIDA, GABBR1, GOLGA8A, POLG2, AFM, MAP2K1, UBE2E1, FABP1, NOTCH2NLA, VCL, MINPP1, LILRA2, HAO2, CRP, EFEMP1, CDH1, MMUT,
IRS1, ERLIN2, ANGPTL3, ITIH3, CDH16, BRD2, SLC17A3, UMOD, CYP4A11, SCN3A, MPO, RAPGEF2, CTH, DHTKD1, ALDH4A1, AMMECR1, UGT2B4, RNF11, SLC1A1, CD55, SLC75A1, AREG, AIDA, L1TD1, CYP2C8,
PLA2G15, BAG2, THBS2, TCL1A, HGF, SLC12A1, STAP1, SERPINB9, F2RL1, BHMT, SEC62, PHACTR1, DST, DPY19L1, ENAH, F2R, CALB1, PPOX, PLPPR1, PRUNE1, FGG, VCAN, BLNK, RAB29, DIP2C,
PTGER3, PHLDA1, BCHE, EIF4E2, CCDC198, FBP1, EAF2, FECH, EHHADH, CD2AP, SLCO4C1, ATP6V1B1, METRN, JUP, PXMP2, CRIP1, DCPH1, SALL1, STK3, MYT1L, RAD9A, SLC19A2, FHL1, MATN2, ARHGEF4,
TFPI2, ZNF318, SERPINB2, PRP4K, NR2F6, MT1H, NT5E, ERBB4, IRF7, MT1G, EIF3J, FNBP1L, NID1, G3BP1, ZBTB1, HHEX, FBXO11, RAB3B, NCAN, INHBA, HAL, ANKRD46, ADH1B, SLC38A4, S100A10,
CAPN3, SERPINA6, SMC1A, HSD11B2, CYFIP2, HSPH1, HYAL1, PAWR, GREB1, DEFB1, ALDH8A1, KDM6A, PDE8A, NFKB2, CYCS, KLF10, PCTP, OPN3, MT1X, FOLR1, EFNB3, DSP, EPN2, ACSM3, CPOX,
HSD17B6, DPYS, GNPTAB, CAST, ALB, KL, DMTF1, SERPINE1, TUBB2A, WASF1, APCS, CCDC47, UQCRB, CSRP1, PHTF2, INTS8, SMS, EIF5B, EIF5A, MFAP3L, NUAK1, GPR137B, ARG1, SGK1, LRRFIP1,
PLEKHF2, PCK1, PAH, MS4A1, SLC22A1, TFPI, KAT2B, MYBL1, GDF15, WASHC4, RHCG, CST1, DCAF6, DIO1, GRB14, HGD, APOA1, C9, ISG15, KNG1, PIEZO1, APOH, API5, ATP10D, CD200,
UBE2A, DHRS2, MYH10, CPS1, GC, PLIN2, TEX10, MN1, TMOD1, ALDOB, CDH2, ARHGAP29, MICB, DAAM1, CLIC4, MT1HL1, BACH2, VAMP8, CDH13, EIF2S3, RBM47, MICAL2, DSG2, NANOG, TUFT1,
C4BPA, LSM5, TPD52L2, HPGD, YPEL5, DNAJB4, SLC6A14, ZNF281, AOX1, MKNK2, ATP6V0D1, AKAP12, TIGAR, PLOD2, XPO7, GREM1, PFKM, FGFR3, SPINK1, SH3YL1, JCHAIN, RAD23B

Gene set: SA-1459031
